# Cell-essential genes in vivo in OT-I cells

Organism: Mus musculus
Source: BioGRID ORCS
Library: Brie (mouse) (CRISPRn, knockout, Cas9)
Format: in vivo, negative selection
Genes scored: 2643
Analysis: Log2 Fold Change (L2FC)
Study: Zhao H (2021), PMID 34879274

Hit genes represent sgRNAs that are depleted in OT-I cells implanted into wild-type mice for expansion in vivo without lymphodepletion or supplementation of cytokines, suggesting that KO of the gene results in decreased growth and the gene is essential for normal CD8 T cell expansion

Hits (2643):
Stpg4, Bcl9l, Tenm2, Nmbr, Kdm8, C1qtnf4, Syna, Cdsn, Rnmt, Htr3a, Pkmyt1, Luzp2, Hsd17b13, Ednra, Pigq, Obi1, H2-M10.5, Prss27, Zbtb43, Zfp985, Gmnn, Commd9, Cinp, Fem1al, Uqcc1,
Rmp24, Cstdc4, Kdg4, Ldha, Dph6, Klra10, Ang5, Hmmr, Ino80, Ilrun, Mif, Phox2a, Dnajc15, Cobll1, Mmp25, Cited2, Skic3, Prl3c1, Chka, Cyp2e1, Skint5, Isy1, Rgmb, Rbpj, Apaf1,
Rnaseh2b, Sval2, Tas2r139, Or4f7, Mrpl49, AY761185, Slc7a5, Ctsa, Tm4sf1, Rce1, Tmem51, Dsg1a, Rsad1, Khdrbs1, Brd9, Spopfm2, Nol8, Pogz, Gpr137c, Msr1, Camkk2, Cthrc1, Nol7, Npas1, Bricd5,
Comtd1, Krtap13-22, Ppp1r14d, Ell, Pafah1b1, D630023F18Rik, Nfkbia, Ugt1a6b, Samd5, Serpinc1, Fscb, Atp6v1c2, Ptges, Arhgap12, Dusp12, Nenf, Birc7, Rassf6, Usp18, Gsk3a, Cfap298, Or5b95, Slc7a1, Yae1d1, Rab6a,
Anapc4, Samt2b, Uap1l1, Ldlrad1, Rab10, Tdpoz2, Wdr38, Naa38, Kcne2, Cped1, Ajm1, Pwwp2a, Atpsckmt, Gm20854, Ccdc180, Mog, H2-T27, Scrt1, Dld, Rfx6, Ctdnep1, Dnajc7, Slc39a10, Vsir, Tamm41,
Polr3c, Nek6, Traf3ip3, Gnb1l, Nolc1, Ssr3, Ost4, Arhgef18, Sptbn4, Prkag2, Rhox3e, Ccr7, Spata31f1b, Nudt15, Sp8, Cfap20, Cenpk, Vps26c, Snap23, Asrgl1, Aqp2, Gm9758, Caln1, Ube2a, Srpk1,
Peak1, Ark2n, Nsmf, Trim17, Trim28, Nudt17, Pepd, Tspyl2, Fbxw9, Atp5mf, Serpinb3d, Krt75, Prap1, Vmn1r37, Cebpe, Trim43c, Qrsl1, Clca2, Rtp2, Plaur, Krtap5-20, Vmn1r198, Nsmce4a, Strip1, Or2w4,
Herc1, Yrdc, Dhx16, Prkra, Or14j2, Enpp5, Vmn1r58, Shisal2a, Ier5, Tfpi, Cpne6, Daam1, Acr, Ldlrad4, Dnajc24, A630076J17Rik, Palm3, Npbwr1, Pnpla1, Ccnb1, Syt14, Pias1, Pdpn, Ubb, Hmgn2,
Mrps30, C1qtnf12, Clmp, Cnmd, Echdc3, Nmnat1, Acaa1b, Copa, Asic2, Sprr2f, Myo1d, Lrrc73, Ankrd40, Mef2b, Chrdl1, Zcwpw1, Abcc10, Ccny, Timp1, Mink1, Setd4, Eif2ak2, Snai1, Opa1, Btn2a2,
Aurkaip1, Mios, Kremen2, Haao, Neurl3, Ntpcr, Pot1a, Sass6, Tada2b, Il7r, Eps8, Hap1, Vmn1r57, Or2a20, Kcnn3, Creb3, Ivns1abp, Ift56, Vopp1, Itpripl2, Cox7b, Clec12a, Tctn3, Diaph1, Pcdhb11,
Tnfrsf26, Snapc3, Ypel1, Qars1, Canx, Cenpu, Yif1b, Ccn6, Gm1587, Serpinb11, Ncapd3, Fmc1, Polr2m, Tubgcp6, Alyreffm4, Got2, Kics2, Commd6, Pilrb1, Cela1, C1galt1c1, Ldlrap1, Rftn1, Pfkl, H1f4,
Atpaf2, Rab24, Fbxw18, Mustn1, Fbxo34, Cyp1a1, Sarnp, Rimoc1, Or10p21, Or6ae1, Hspa13, Mreg, Ttc17, Hus1, Zfp934, Vps29, Cd320, Nmt1, Klhl31, Rab39a, Mmp15, Or2b11, Cer1, Arhgap9, Lrriq1,
Fgf3, Smg9, Wnk1, Mroh1, Ier5l, Dnpep, S100a13, Gsg1, Elfn2, Ang2, Cdc123, Csf2ra, Tnfrsf11a, Dap3, Trpm7, Dcaf7, Nmrk1, Hgf, Arl16, Fbxl13, Deptor, Zfat, Tmed7, Lim2, Nsmce1,
Zfp787, Pcif1, Aasdh, Drg1, Txnrd1, Vmn1r84, S100pbp, Fads3, Atp5mc1, Psmd12, Rfx2, Hnrnpa0, Nefm, Npcd, Mthfsd, Srprb, Atp1b1, Ppp1r15a, Sesn3, Tmco5b, Galnt16, Or10ak9, Cd24a, Mip, Pnn,
Gpr27, AB124611, Palmd, Chpf2, Pi4kb, Mrtfa, Ifitm2, Rnf44, Pex13, Hoxc5, Spring1, Rbbp4, Prl7b1, Cfap157, Ifitm1, Timm22, Stk38, Or6c5c, Brd4, Clk2, Rpl36al, Sh3tc2, Herpud1, Plppr3, Zdhhc24,
Col9a3, Ubxn6, Kat8, App, Or8s5, Rgp1, Eif4e, Or4a67, Eef1e1, Or14a256, Zzz3, Hs2st1, Vmn1r160, Rassf8, Or14j7, Mms22l, Ttc39a, Or7e174, Ccn3, 4930579G24Rik, Kctd20, Vstm5, Calhm6, Ndufa11, Prr14l,
Cabp2, Il1rap, Htr6, Tcstv2c, Alkal1, Asic1, Klk1b9, Ptprq, Rbm25, Sf3a2, Hipk4, Crxos, Sv2b, Styxl2, Dnmt3a, Prim2, Slc28a2b, Sec61b, Nat9, Dhx15, Nalcn, Gm14496, Ficd, Or4a69, Slc9a5,
Fcgbpl1, Ptpn23, Ankrd52, Gm38423, Mak16, Atg9b, Haus8, Or51ah3, Ccdc192, Zfp865, Serpina1c, Lhx1, Txnl4b, Dnmt3b, Or51t4, Usp5, Hsd3b6, Trim8, Kdelr3, Vmn1r22, Alg12, Zc3h10, Ttll12, Zzef1, Ddx31,
Cacna1s, Poll, Plat, Ints13, Ltv1, Polr2e, Sh3yl1, Tbrg4, Scn3b, Urb1, Mfsd11, Alkbh6, Rapgef1, Or52e19b, Or6c213, Or52m1, Prss41, Slc41a3, Nasp, Cd28, Anln, Rsph6a, Atxn10, 4933409G03Rik, Bcap29,
Cts8, Ngb, Atg4b, Map3k12, Ndufab1, Crhbp, Taf5, Or5m12, Usp32, Trip10, Catsperb, Dolk, Csgalnact2, Flad1, Vmn2r48, Or8g22, Actr3, Cep43, Tfip11, Slc22a12, Slc10a4-ps, Cep170b, Prlh, Kcnk16, Amy2a5,
Adgrb1, Slc2a8, Gpr180, Qrich1, Ccnl1, Ehbp1, Slbp, Serpinb9g, Copb1, Samd7, Or4c101, Ssxb1, Vmn2r60, Mdm2, Epyc, Alpk3, Rhox6, Flii, Gdpgp1, Rcc1l, Nubp2, Slc22a19, Pdia6, Nup210, Psmg1,
Mgp, Stx3, Kif17, Tspyl4, Krt81, Pagr1a, Lilra6, Gipc3, Dhdds, Vps16, Mogs, Stil, Exosc1, Or4e2, Cyp2c68, Copz1, Gsta5, Stip1, Mrpl47, Gtf2a2, Or2y16, Rdh11, Gsk3b, Gm3415, Mylip,
Arhgap5, Rabl6, Il1rl2, AU022252, Ssxb13, Kcna5, Pabir3, Ttll9, Nup88, Sec13, Rsl1d1, Or2d4, Spcs2, Smarca5, Slc39a7, Dcaf6, Sart1, Pik3cg, Pramel51, Lman1, Or4f53, Dach2, Zfp706, Gpx4, Fdps,
1810009J06Rik, Ct55, Mrpl13, Fancb, Nfix, Pappa, Ptrhd1, Rubcnl, Spats2, Rab3ip, Stk16, Padi4, Ugt3a1, Gadd45gip1, Etf1, Wfdc5, BC005624, Tcof1, Or6z7, Chmp4b, Mvb12a, Hspa12a, Myl6, Atxn7l1, Pnp,
Chd9, Eif3m, Vmn2r41, Itih2, Pgd, Sec24b, Sfr1, Sox17, Gne, Smn1, Rasl2-9, Mnt, Lbhd1, Mrps27, Moxd1, Snapc5, E2f5, Zfp970, Sox4, Pdzd11, Arf6, Sucnr1, Med17, Tmem128, Gar1,
Ociad2, Gorasp1, Cks2, Zfp710, Trp53i13, Amy2a3, Polr3f, Timm10, Gtf2b, Ddx49, Or7a38, Rrp36, Ddx52, Fxyd7, Otc, Cluh, Klk4, Nup133, Btbd35f16, Surf6, Sash3, Mybbp1a, Psmd2, Invs, Pramel48,
Timmdc1, Tmem169, Med13, Prpf3, Cdc6, Hsf2bp, Wdr25, Cd5, Apol10b, Jak1, Usp11, Zkscan8, Arfgef2, Rab35, Thoc2, Klf11, Qki, Fibp, Or8h8, Pigv, Pex39, Cryaa, Hnf4g, Gimap5, Rell2,
Vmn1r3, Tlk1, Acsf2, Tubgcp4, Fbxo44, Psmd6, Acad11, Mtch2, Plekhg6, Dgke, Pate12, Hccs, Igf2bp1, Psmd1, Ugt8a, Eny2, Prn, Mtmr14, Foxs1, Fth1, Afg1l, Bnipl, Oas3, Slc34a1, Pigw,
Tep1, Mrpl51, Or12j3, Brca2, Iah1, Slc16a2, H2-M10.1, Cenph, Ppp1r12a, Ipo9, Cartpt, Trnt1, Ceacam1, Cyb561d2, Defa25, Capn12, Lrrc72, Rin2, Avl9, Ppp2r3c, Smc6, Tmem217, Vac14, Cdin1, Fthl17d,
Tcf4, Slc22a22, Uspl1, Gm5935, Ncf2, Tprg1l, Mrpl40, Mrpl24, Dot1l, Acaca, Lin7c, Ywhab, C1galt1, Trip13, Nsa2, Enpp6, Xrcc1, Mrps24, Vmn2r9, Or5a3, Myadm, Vmn2r39, Stat5a, Slc9d1, Alox15,
Gcat, Dym, Csnk2b, Prkca, 1700003E16Rik, Mmrn1, Yipf5, Gnb3, Or2y8, Acot7, Got1, Vrk1, Dnajc6, Actg1, Acy3, Lrrtm3, Zfp560, Arhgap30, Dhodh, Lmtk2, Ankrd50, Dph7, Alyreffm8, Pramel57, Oas1g,
Hyou1, Mphosph10, Naa35, Gdap2, Ttc22, Dexi, Trex2, Ric1, Elf5, Rabggta, Has1, Zfp36l2, Pop1, Cyp2a22, Cpsf3, Srsf10, Nol6, Xlr5b, Tm6sf2, Hrh2, Nf2, Akap8l, Fbxl6, Pigu, Spata22,
Pfdn1, 1810024B03Rik, Jkamp, Or1e25, Nol12, Rab43, Rtp3, Bmp10, Anapc2, Pak1ip1, Atp5pf, Rfc2, Btbd35f13, Emc6, Mtch1, Piga, Arid4a, Nelfa, Gm5622, Cst3, Recql5, Mob4, Zc3h4, Lrrn4, Or10ag59,
Kif15, Vmn2r42, Camk4, Abca8a, Or5aq6, Sult2a1, Oxt, Abce1, Trp53rkb, Vmn1r216, Eif1ad8, Clcf1, Tmem18, Krtap6-6, Bag1, Slc35e1, Hnrnpab, Aadacl2fm2, Smr2l, Ddb1, Chaf1b, Sct, Ndufa5, Kif4, Setd3,
Hsf2, Phykpl, Or2ag18, Gdpd5, Mmp27, Or2d3, Srd5a3, Eme2, Shpk, Pms2, Ifna9, Asb16, Krtap9-21, Ccdc136, Vmn1r120, Galnt1, Anapc13, Got1l1, Ska1, Akt1, Oxct2a, Hdac7, Utp6, Scgb1b3, Lyrm7,
Ube2h, Slc51b, Adam12, Ms4a19, Pes1, Dnajb6, Bin2, Rnasek, Ncaph, Btbd35f14, Ggps1, Tubd1, Nkg7, Dpp8, Pnpt1, Mis18bp1, Tagln2, Tmem255a, Ypel5, Phc3, Ppil1, Unc5a, Grn, Fanci, Klhl35,
Col14a1, Prrx1, Plec, Ube2s, Pnpla6, Plaat1, Syngr3, Sars2, Esp18, Sntb2, Rab3d, Gapdhs, Pak3, Nfatc2ip, Nop2, Or2ak5, Prdm2, Ddx11, Ints3, Sp1, Eif2s3x, Zw10, Zfp984, Apol9b, Trmt61a,
Nt5c1b, Adcy1, Atp5pd, Pcdh18, Vwde, Mrpl11, Cep192, Rpf2, Ecd, Acot11, Znrf2, Bpifa5, Ap4s1, 4930449I24Rik, Ercc6l2, Kmt2a, Pik3cd, Or1e21, Srsf11, Ddx27, Rbm48, Idi2, Alkbh5, Eef1b2, Twnk,
Scd2, Zbtb35, Nifk, Xlr3a, Fez1, Tnik, Ssrp1, Cdk11b, Papolg, Vmn1r251, Med21, Nup205, Lrch2, Ube2c, Hnrnpc, Cds2, Prkdc, Pth2r, Or13c7d, Ltbr, Pkm, Shisa7, Tmem141, Dhrs7b, Meak7,
Stmn1, Amt, Nelfcd, Or2r3, Nudt11, Mtmr1, Psg25, Fshr, Stau2, Zbtb26, Stat3, Sharpin, Stx18, Vmn2r36, Gtf2h2, Serp1, Fam53a, Orc2, Sfswap, Ndufc2, Chchd4, Lamtor2, Mrpl37, Ppp4r3c2, Or52e19,
Ccdc28a, Serpinb1b, Cdc27, Tsen15, Pik3r5, Chtf8, Med27, Hgd, Notch4, Gm6760, Hgh1, Snrpc, Tssk4, Zmynd11, Gdf9, Gm10377, Bdp1, Recql4, Surf4, Pianp, Klhl38, Capn8, Pacs1, Stat5b, Cngb3,
Gprc5b, Matr3, Dipk2a, Irf7, Mrpl38, Nop10, Bud13, Prpf18, Tanc1, Reps2, Mrpl41, Taf10, Actr2, Ywhaz, Ramacl, Madcam1, Cirsr, C1s2, Eif2b5, Lancl3, Zmynd15, Or10h5, Tcfl5, Krtap2-21, Ranbp1,
Kcnb1, Iho1, Parvb, Myocd, Gstp2, Rhox4g, Znrf3, Try10, Nedd1, Cops4, Mib1, Txn1, Afdn, Arglu1, Ints8, Or4c58, Eya3, Klra17, Ndufa8, Ly6c1, Or5al5, Sprr2a2, Zfp407, Prps1l1, Phactr2,
Ccdc137, Or8c9, Chil4, Adam11, Adam6a, Dnase2b, 4930555G01Rik, Slc39a11, Arpp19, Sprr2a1, Flvcr1, Srp19, Mrpl44, Slx, Mapk11, Prss44, Cdkal1, Vmn1r211, Cope, Esco2, Abcg3, Cnfn, Vapa, Cog7, Vmn1r119,
Fgf8, Xrcc2, Tdpoz3, Utp14a, Phax, Nr2c1, Cadm1, Pfdn6, Rmp64, Arhgef40, Cdc42ep1, Rbfox2, Nars2, Rpl10, Sis, Srrm1, Tfg, Clns1a, Aar2, Cyb5r2, Lmntd1, Ppp4c, Cog3, Phf19, Copb2,
Krtap10-33, Smad7, Vmn1r203, Med23, Mtrf1l, Cherp, Fam110c, Hira, Tube1, Cmah, Defb42, Spin2d, Rad1, Map3k21, Ssbp1, Cenpo, Prodh, Nop53, Actr8, Cyp2d10, Ing2, Naa20, Ccl27al, Pum3, Dolpp1,
Ippk, Gtf2e1, Epop, Vmn1r50, Rxrg, Dclk1, Gm773, Dync1h1, Eif5a, Uqcrfs1, Adcy3, Prame62, Sirpb1a, Chchd3, Zxdb, Pstk, Prmt2, Anapc1, Mrps25, Lamtor1, Top2a, Sfi1, Tpi1, Mcm7, Acsl3,
Rnf41, Prkcsh, Foxl1, Ccl19, Ywhae, Ddo, Trp53rka, St6galnac4, Mfap1a, Foxd2, Kif23, Dis3, Trmt5, Abca3, Gm10220, Krtap4-13, Add2, Ago2, Fignl1, Zfp729b, Or8g23, Adat3, Sec31a, Or5w17, Ttc23l,
Sacm1l, Prpf6, Bdkrb2, Slx4, Nop9, Pramel42, Defa27, Fbxl9, Taf7, Arpc2, Rhox4f, Dcaf11, U2surp, Nup58, Tyms, Relt, 1110004F10Rik, Snrpa, Hspb8, Ankar, Smc5, Cwc15, Usb1, Gm7168, Med25,
Map2, H3c11, Gpaa1, Lsm7, Btf3, Rfc3, Ttc1, Tbc1d10c, Mrgprb4, Becn1, Nalf1, Batf, Obp1a, Psmg2, Smim20, Pald1, Tomm20, Slc34a2, Gm15093, Krt5, Irx3, Sap30bp, Msantd5f4, Sema6c, Aipl1,
Defb23, Pfdn5, Lgals3bp, Spink8, Pcnx4, Yju2, Cactin, Tgs1, Hjurp, Swap70, Sbno1, Tfrc, Or4d10, Adamts20, Tmprss12, Psmd7, Toe1, Pwp2, Nkiras1, Hmga1b, Znhit3, Dnase1l3, Bach1, Edrf1, Kcnh4,
Noc4l, Nup42, Or5w14, Prpf4b, Dicer1, Rpp38, Ndor1, Onecut3, St3gal2, Wfikkn1, Glod4, Snrnp35, Suz12, Hoxa7, Gria1, Dhcr7, Vmn1r28, Bri3, Ear10, Fra10ac1, Arnt, Krtap4-7, Med8, Rhox4e, Krtap4-9,
Timm29, Fbxo27, Dnm2, Pramel3a, Map6, Ccnd3, Polr1e, Timm44, Ca2, Cxxc1, Dsc1, Ddi1, Yy1, Ift20, Or5h22, H3c15, Ints9, Prorp, Vmn2r47, Pigk, Hspd1, Tnfrsf14, Gtf2h4, Zc3h13, H2-T23,
Tomm40, Taf3, Ddx5, Orc1, Prph2, Rps19bp1, Supt5, Lin52, Gm5592, Gm10413, Rnpepl1, Hectd1, Rab33a, Lamtor4, Cenpe, Lsm12, Zc3h18, Crkl, Rprd1b, Or8k37, Lce1c, Clec2d, Arpc5, Vps33a, Tab2,
Bcam, Sae1, Ints11, Nop58, Fstl1, Plac9, Cd99l2, Sp140, Gm3604, Zdhhc14, Rpn2, Bop1, Thoc1, Wdr82, Mageb5b, 5430402E10Rik, Psmd13, Rsrp1, Mettl1, Glce, Man2a2, Gm57858, Sec23b, Or8k17, Col17a1,
Tmprss11c, Parg, Lonp1, Ttc39b, Lce1i, Dyrk1a, Mcts1, Nhp2, Vmn2r91, Lfng, Meaf6, Vmp1, 5031410I06Rik, Slco1a1, Or10q1b, Nucleolin, Ran, Med19, Dmap1, Glrx5, Comp, Nvl, Mrpl9, Cflar, Ganab,
Krtap5-4, Ccdc86, Lsm8, Mettl17, Or2t49, Gpatch2, Snw1, Ubiad1, Rtf2, Hnrnpl, Trmt10b, Exosc2, Alyreffm7, Vmn1r171, Chmp3, Nuf2, Gca, Mtor, Akr1b1, Elavl1, Rpl28, Atp5mg, Ddx39a, Nrf1, Tnpo3,
Isca1, Snap47, Cdc20, Tor1aip1, Msantd5f8, Tapbp, Rreb1, Tex261, Chml, Hic1, Ipcef1, Gale, Tmem203, Ccnt1, Cdc45, Pin4, Topbp1, Rcc1, Sumo2, Zcrb1, Prdm15, Klrc1, Itgb3bp, Vmn2r112, Etv2,
Mars2, Ccl21d, Ipo5, Get3, Or8b48, Parp4, Plxnb1, Wasf2, Atr, Mcm2, Sytl3, Cdipt, Vmn2r14, Ilf2, Tatdn3, Impdh2, Utp18, Pisd, Haus2, Vps39, Pold2, Kifc2, Chkb, Dynlrb1, Hnrnpa1,
Cycs, Cog8, Ufl1, Col5a3, Nans, Btaf1, Trim43b, Gm14744, Ccdc174, Def6, Afg2a, Bora, Scfd1, Pdcd2, Barx1, Mrpl53, Bcl2a1d, Xpo5, Lrr1, Fbxl2, Vps53, Ifrd1, Eral1, Cfap95, Sf3b4,
Utp25, Clp1, Ccnk, Eif2s2, Naa25, Zfp965, Slc2a7, Ankle2, Or5v1, H2bc13, Trappc2b, Krtap10-22, Msto1, Ints5, H2bc27, Gemin4, Vmn2r102, Alkbh7, Ing5, Zfp830, Mms19, Gm14305, Yars2, Pllp, Atp1b3,
Actr10, Or8g21, Ftsj3, Tars1, Dusp28, Arf1, Or5ap2, Or4k37, Hmgn5, Iars2, Slc20a1, Vmn1r237, Aanat, 4930503E14Rik, Tbcd, Ddx46, Exosc8, Kansl2, Gm15107, Defa40, Lkaaear1, Pold1, Trim27, Vmn2r-ps158, Ddx19a,
Lbx2, Pgs1, Wdr72, Rnaseh2c, Rbx1, Exoc8, Pno1, Cse1l, Tbcb, Bub1, Vmn1r183, Ddx56, Cox4i1, Aqr, Ncaph2, Prr11, Hmgcr, Tex9, Tdpoz7, Nabp2, Ercc3, Hnrnpu, Dars1, Mcmbp, Samm50,
Rbm28, Apoc2, Ddx10, Ciao1, Snx31, Fbxl5, Sppl2c, Otud7b, Tas2r131, Macrod1, Spin1, Sptssa, Phf11c, Cd164l2, Eif1ad7, Usp1, Numa1, Krtap20-2, Tfap4, Vmn2r44, Gimap1, Or5t5, Atp5po, Polr3d, Efl1,
Csnk1a1, Tkt, Mst1, Pcid2, Lcp1, Scgb1b7, Cog2, Or14j10, Zc3h8, Chaf1a, Dedd2, Hrh1, Sdhd, Usp10, Ppp1r11, Pacs2, Dnaja3, D8Ertd738e, Caml, Copg1, Dcaf1, Marcks, Vmn1r104, Mad2l1, Sdhb,
Trim62, Letm1, Or2y6, Uso1, Ddx24, Tmx2, Resf1, Ndc80, Atp6v1f, Pcdhac1, Stx12, Spock2, Polr1h, Zbtb8os, Hmgb1, Rbm4, Gle1, Spred3, Nxf1, Pate2, Spcs3, Taf2, Cdk1, Esf1, Cct2,
Mgat1, Pomp, Hmgcs1, Psmd3, Alg14, Zkscan14, Cks1b, Tfdp1, Dgcr8, Ythdc1, Or4k15b, Cdc26, Trim37, Taf11, Tma16, Sap130, Snrpe, Ddx21, Ipo13, Lcorl, Pramel50, Cars1, Pramel60, Gabbr1, Nup93,
Nol10, Umps, H4c8, Pdrg1, Rpe, Lrrc49, Gzmg, Ttf1, Nudc, Spout1, Sdhc, Gamt, Las1l, Potefam3e, Atg9a, Tbc1d5, Sdha, Ppp2r2a, Brk1, Ppil4, Uqcc2, Sec16a, Gatc, Eif3f, Spo11,
Srp9, Mrpl36, Pak4, Cenpw, Top3a, Lias, Rbmx2, Hdac1, Gosr2, Lrrc17, Rpa1, Psma1, Spin2j, Ttc27, Dhfr, Trappc5, Bcl2, Psmd14, Rpf1, Bms1, Wdr5, Lsm11, Ndufa6, H1f3, Txnl4a,
Ep400, Npff, Grpel1, Ubap1, Ifna15, Zfp966, Eif3d, Gm3404, Or2ag1b, Cenpt, Nrbp1, Atp6v0e, Rbck1, Pwp1, Speer4c1, Ist1, Krtap10-20, Zfp280d, Tbl3, Bud23, Fam124a, Alg6, Dhx8, Or10ak11, Mrpl45,
Bap1, Chrna5, Gm2030, Vps52, Cops3, Rad51, Polr2d, Pigyl, Eif5, Mbnl1, Krtap5-3, Gnb2, Brms1, Urod, Mup16, Supv3l1, Tedc2, Ciapin1, Terf2, Ctsw, Crnkl1, Tmem247, Tas2r130, Vcp, Lsm5,
Prc1, Zmat5, Prss54, Pcsk2, Pfn1, Pi4ka, Slc25a11, Vmn1r220, Trappc11, Pmpcb, Psors1c2, Exoc7, Eif3c, Defa37, Mrps34, Gm10662, Cbfb, Tmem258, 4930523C07Rik, Nup62, Nfyc, Pop5, Dvl1, Clspn, Timeless,
Gars1, Hnrnpll, Cntn4, Rpl27, Tut1, Armc7, Cdc73, Abt1, Kpna6, Mrpl52, Ect2, Tm9sf3, Urb2, Cr1l, Ufsp1, Dynlt1c, Ppie, Atp6ap1, Gm13277, Rbm19, Polr1g, Dynlt1f, Vmn1r219, Actr6, Or8g30,
Ckap5, Mrpl10, Nup54, Gbf1, Uqcrq, Sema4a, Mup8, Nol11, Rpl41, Tardbp, Anapc10, Taf6l, Pcyt2, Vmn1r91, Psmb6, Bloc1s4, Ap1m1, Defa30, Ddx18, Dmrt3, Dpagt1, Sppl3, Ndufa10, Pum2, Cmpk1,
Adamts15, Speer1m, Ndufb11, Gm10408, Aasdhppt, Rhoa, Uqcrc1, Trappc1, Dctn1, Ccnq, Riok1, Nubp1, Eif6, Pigs, Mzt1, Sdhaf2, Snapc4, Aurka, Mrpl32, Lgals1, Rnf31, Rpp14, Inpp5k, Gtf2e2, Snph,
Arfrp1, Cstf3, Ncapg2, CK137956, Setdb1, Gdap1l1, Vmn1r79, Tubgcp5, Kpnb1, Bcl11b, Ankrd49, Eif4a1, Spata31e4, Gm14308, Ciao3, Med4, H2bc14, H4c3, Ncapg, Nup98, Tacc3, Mepce, U2af1, Sec24c, Eif1ad19,
Exosc5, Capzb, Isca2, Ighmbp2, Btbd35f4, Mthfd1, Espl1, Rplp1, Vmn2r29, Dnajc11, Or5k15, Hnrnpf, Nars1, Rnf40, Nmt2, Dhps, Nkapd1, Nelfb, Sf3a3, Uqcrc2, Wac, Btbd35f11, Pramel47, Cpsf2, Rpap2,
Gm15097, Lce1g, Gemin8, Eef1g, Stx5a, Sel1l, Srcap, Thoc5, Spag7, Adar, Lsg1, Dnmt1, Ep300, Otub2, Cct3, Nsmce3, Slu7, Btbd35f21, Nufip1, Or10al6, Eif1ad, Stx4a, Pex16, Ripk1, Mup9,
Ros1, Gmps, Haus1, Nle1, Aars1, Psmb2, Slc19a1, Zcchc9, Ext1, Mcm4, Atp5f1d, Mup20, Orc6, Smc2, Zpr1, Ddx23, Atp5me, Mtarc1, Dimt1, Ndufb9, Rnaseh2a, Xpr1, Gtf2a1, Slc47a2, Ctr9,
Cops6, Snip1, Med7, Cpsf6, Farsb, Ogt, Slc35a1, Pmpca, Prkar1a, Dmxl1, Tra2b, Dhx37, Wdr4, Haus3, Atp6v1a, Myh9, Pfdn2, Lsm3, Mrpl12, Sbds, Aatf, Kif11, Speer1h, Vmn1r107, Oip5,
Paics, Haus7, Snf8, Pole, Nampt, Med12, Il2rb, Ube2i, Gtpbp4, Cpsf4, Tex10, Cenatac, Prmt5, Hnrnpa3, H3c14, Rpn1, Vmn1r135, Noc2l, Mrpl20, Dctn3, Sgo1, Xab2, Rfc4, Gemin5, Ppil2,
Wdr3, Mcm3ap, Ezh2, Vmn1r253, Alg1, Idi1, Smu1, Grwd1, Mcm3, Gspt1, Gm15127, Cenpa, Ftl1, Gm14393, Aco2, Ahctf1, Gnl2, Fthl17b, Ccnf, Cdt1, Gm14434, Imp4, Cdc42, Med30, Abcb7,
Brf1, Nutf2, Ttf2, Fntb, Kbtbd8, Golt1b, Rrm1, Ncbp1, Spc24, Mrpl22, Prpf4, Nploc4, Vmn1r126, Slc3a2, Haus6, Nipbl, Zfp335, Vps54, Rbbp6, Atp5f1a, Pramel39-ps, Rps18, Exosc9, LTO1, Tap2,
Med22, Wdr36, Cenpn, Eef2, Brd2, Iars1, Psmc6, Mcl1, Snrnp200, Vars1, Vmn1r257, Vmn1r151, Tubg1, Tfpt, Dna2, Gon4l, Cenpm, Mrps12, Ndufb10, Cct8, Mettl16, Rrp1, Pwwp4c, Gm15085, Gins3,
Haus5, Rdh16, Cnot10, Brd3, Gps1, Rad9a, Polr3h, Prpf38a, Utp11, H2aj, Rpap1, Phb2, Atrip, Cidec, Cct7, Gtf2h3, Prpf19, Ak2, Mtrex, Sec61a1, Fdx2, Tubgcp2, Slc35a2, Prpf38b, Ogdh,
Wdr70, Srfbp1, Imp3, Ruvbl1, Ttk, Gtf3a, Prss1, Cltc, Fip1l1, Dkc1, Or13l2, Rhox3g, Haus4, Rangap1, Nup107, Fbxw11, Psma3, Nmd3, Rfc1, Nsl1, Myl12a, Nxt1, Rpp21, Gpn1, Cdc16,
Psma2, Banf1, Polr2f, Ikbkg, Vmn2r31, Dynlt1a, Psmb1, Prmt1, Orc5, Uqcr10, Rpa2, Asb14, Fen1, Acd, Hars1, Arpc4, Npm1, Dctn6, Marchf5, Eif3b, Pdcd7, Batf3, Luzp4, Vmn2r40, B2m,
Spdl1, Polr2h, Cdan1, Hypk, Med29, Med20, Kat5, Sp140l1, Nat10, Polr3k, Polr2i, Slxl1, Psma4, Gtf3c1, Usp36, Wdr12, Tsg101, Ctdp1, Eaf1, Ndufa13, Gm3558, Psma7, Prim1, Pdcd11, Rrn3,
Rfc5, Vmn1r101, Wdr18, Sars1, Ufd1, Ruvbl2, Polr3b, Atp5f1c, Atp6v0b, Ahcy, Fam32a, H2ac12, Sart3, Tecr, Smc4, Gm5458, Alg11, Sap18, Tcp1, Snrpa1, Clasrp, Mrps18a, Gm6902, Srbd1, Uba2,
Utp23, Mlst8, Hspa9, Ddx47, Ints1, Gfpt1, Hnrnpk, Gemin2, Exosc4, Wars1, Pigm, Sys1, Prpf40a, Il2rg, Srsf3, Mat2a, H2az1, H4c12, Nus1, Gm10147, Yars1, Abcf1, Taf1c, Kars1, Snrpg,
Sde2, Tprkb, Gm15114, Paf1, Speer4e2, Sprtn, Nedd8, Vps25, Hspe1, Fxn, Rbm17, Yeats4, Chek1, Tomm22, Psmc2, Arcn1, Tap1, Vmn1r139, Exosc10, Nop56, Pop7, Gm17019, Wee1, Speer4a2, Utp4,
Dctn2, Atp5f1b, Erh, U2af2, Dync1i2, Atp6v1b2, Potefam3a, Wdr74, Taf12, Cebpz, Emg1, Gm5796, Sf3b6, Mdn1, Ndufs2, Napa, Snrnp70, Ndufa2, Psma5, H2-Q7, Bysl, Dnajc9, Rpl14, Gm5795, Crcp,
Dbpht2, Exosc3, Vmn1r132, Cap1, Alg13, Lsm4, Racgap1, Pola1, Gins1, Eif5b, H4c11, Preb, Cwc22, Fbl, Mcm5, Sptlc2, Fam50a, Eif3g, Tbca, Nup160, Map3k7, H4c2, Pole2, Cdc37, Gmppb,
Psmb7, Ticrr, Ess2, Get1, Smc3, Gm1993, Tonsl, Nop14, Mrpl57, Rpl10a, Rps25, Fnta, Srsf2, Mars1, H3f3a, Nfs1, Pabpn1, Polr2l, Chmp6, Nom1, Prpf8, Gm8267, H3c13, Tpr, Rps26,
Gart, Guk1, Btbd35f18, Men1, H3c1, Rack1, Ncapd2, Eif2b2, Sf1, Speer4a3, Rpl3, Mastl, Chd4, Ppan, Rpl36a, Farsa, Slc7a6os, Hemk2, Gm4836, Nup85, H2ac25, Anapc5, Polr1f, Sdad1, Ubtf,
Rtf1, Rpl18a, Metap2, Rrs1, Puf60, Gnl3, H4c4, Atp6v0d1, H2bc9, Terf1, Rrm2, Cyc1, Tuba1a, Dut, Sp140l2, Naca, H2ac7, Psmd11, Ppp2r1a, Snrpd2, Eef1a1, Aamp, Rps27rt, Mcm6, Cdc23,
H2ac23, H3c6, Snrpb, Alyref, Sf3b2, Cpsf1, Oxa1l, Sf3b1, Gpkow, Stk11, Polr2b, Cog4, Rbm22, Timm23, Psmb3, Rae1, H2ac8, Dbr1, Gm2897, Supt6, Eif3i, Rrp9, B4galt1, Dtymk, Cdca8,
Atp6ap2, Rrp12, Eftud2, Ipo7, Tinf2, Polr3e, Mrpl4, Polr2c, H2ac6, Btbd35f28, Vmn1r243, Gm3500, Dlst, Psmg4, Mdm4, Polr1b, H2ac15, BC061237, Ppat, Pola2, H4c17, Rnpc3, Actl6a, Polr1d, Magoh,
Gins2, H4c1, Zfp1009, Usp7, Usp39, Wdr1, Rps2, Rpl13, Phf5a, Triap1, Thoc3, H3c2, H2bc3, Sf3b3, Kdsr, H2ac13, H4c6, Polr1c, Prelid3b, Aldoa, Pgm3, Rps23rg1, Polr3a, Med11, Lsm2,
H4c18, Tuba1b, Cdk9, Traip, Rpl35a, Rps27, Gapdh, Pdcd2l, Mis18a, Mfap1b, Rpa3, Vmn1r128, Rps11, Ddx41, Atp1a1, Actb, Rpl11, Uba1, Sf3a1, Rpl31, Psmc5, Nkap, Gm1979, Rps23, Sfpq,
Ncbp2, Rpl35, Alg2, Snrpd1, Psma6, Rps20, Nup155, Jtb, Potefam3b, Rpl38, Gpn2, Gm5891, Fadd, Rps6, Rsl24d1, Dclre1b, Rps12, Ubl5, Rps15a, Polr2g, Med14, Gm3411, Hspa8, Nop16, Atp6v0c,
Prelid1, Ss18l2, Supt16, Heatr1, Hcfc1, Xpo1, Igbp1, H2-D1, H2ac11, Gm10406, Atp6v1g1, Psmc4, Rpl7a, Rpl24, Rps21, Trmt112, Rpl30, Anapc11, H2bc7, Eif2s1, Cct5, Hgs, Rpl5, Rplp0, Gm14632,
Rpl32, Pcna, Sf3b5, Vps51, Krr1, Ddx54, Tubb5, Trappc4, Rps28, Junb, Pabpc1, Rabggtb, Uba52, Znhit2, Rpl26, Hspa5, H3c7, Tbcc, Rpl12, Irf4, H2ac20, Dad1, Rpl34, Snu13, Rpl21,
1700001F09Rik, H2ac24, Tsr1, Rpl37a, Rps29, Rpl7, Rps7, Wdr43, Gm5148, Cct4, Rps9, Rps17, Rpl23a, Rpl19, Plk1, Snrpd3, Eif4a3, Rps24, Dhx33, Rpl4, Rpsa, 9030624G23Rik, Trappc8, Rps16, Pfas,
Rps3a1, H2ac4, Tsr2, Bub3, Rps27a, Nip7, H3c4, Rpl37, Srsf1, H2bc11, Tuba1c, Thy1, Rps10, Snrpf, Rpl8, Rpl15, Rrp7a, Psmb4, Rps19, Rpl6, Rpl9, H2bc15, Rps5, Rps3, Rps14,
Rps8, H2ac22, Birc5, H2bc22, Rpl23, Fau, Rpl36, H3c8, Rps13, Rbm8a, Rps4x, Rpl27a, Rpl17, Rps15, H3c10, H2bc12, Rplp2, Rpl18

Cells: OT-I cells (Cytotoxic T-lymphocyte (CD8+ T cells))
Setup: Implantation to Mouse Model, 7 Days
Phenotype: cell proliferation
